Organism: Homo sapiens
Source: Harmonizome dataset Carcinogenome Chemical Perturbation Carcinogenicity Signatures
Set type: small molecule perturbation
Association: gene-small molecule perturbation associations by differential expression of gene following small molecule perturbation
Measurement: gene expression by L1000 assay

Increased expression (28):
CHMP6, MLLT11, GSTZ1, MAP7, MYLK, C2CD2, STIMATE, CXCL2, XPNPEP1, UBQLN2, CASP2, NOSIP, PLSCR3, RRS1, DRAP1, STXBP2, NUP133, HOXA10, NR1H2, CBR3, STK10, SRC, SNAP25, RXYLT1, CEP57,
PSMB8, SAA2, EXOSC4

Decreased expression (22):
- IARS2 (isoleucyl-tRNA synthetase 2, mitochondrial)
- CCNB2 (cyclin B2)
- WDR7 (WD repeat domain 7)
- HSD17B11 (hydroxysteroid 17-beta dehydrogenase 11)
- FAIM (Fas apoptotic inhibitory molecule)
- FGFR4 (fibroblast growth factor receptor 4)
- SLC35F2 (solute carrier family 35 member F2)
- ZMIZ1 (zinc finger MIZ-type containing 1)
- CHMP4B (charged multivesicular body protein 4B)
- UGDH (UDP-glucose 6-dehydrogenase)
- CDC25B (cell division cycle 25B)
- ISOC1 (isochorismatase domain containing 1)
- ST6GALNAC2 (ST6 N-acetylgalactosaminide alpha-2,6-sialyltransferase 2)
- CDC20 (cell division cycle 20)
- PCNA (proliferating cell nuclear antigen)
- TLR4 (toll like receptor 4)
- GNAS (GNAS complex locus)
- OXA1L (OXA1L mitochondrial inner membrane insertase)
- CCNB1 (cyclin B1)
- ZNF34 (zinc finger protein 34)
- NEO1 (neogenin 1)
- ZNF586 (zinc finger protein 586)

Gene set: CRCGN014_HEPG2_3H:B04
UnTrt perturbation at 3 h in HEPG2 (Carcinogenome)
